9hr propranolol
Rattus norvegicus, Enrichr library TG GATES 2020

Set type: genes differentially expressed in rat or human cells and tissues after a compound
Resource: https://toxico.nibiohn.go.jp/english/

Genes (81):
Esr1, Phf6, Trib3, Aldh1a7, Pdxdc1, Gclc, Akr7a3, Cav2, Herc3, Ctps1, Nqo1, Dhfr, Slc25a48, Fnip2, Chmp4c, LOC102555400, Gsta3, Dact2, Gstt3, Gars1, Ugdh, Golph3l, Cxhxorf38, Srxn1, Rb1,
Ptprf, Htatip2, Ldhb, Slc3a2, Aqp8, Slc6a9, Stra6l, Siglecf, Paqr7, Zfp593, Slc35e3, Thoc5, Pabpc1l2a, Prkag2, Tent5a, Slc17a3, Cyfip2, Cdkl5, Vcl, Sybu, Acot4, Cyp4a3, Akap5, Kxd1, Snap29,
Slco2a1, Ca2, Pdlim2, Dcp2, Nrg1, Gls, Nfia, Faap20, Cryl1, Gck, Cux2, Arpp19, Fads2, Vbp1, Mafg, Polr3g, Cyp1a2, Fdx2, Cyp1a1, Txnrd1, Grb10, Trim24, Enpp5, Kat6b, Mpzl2,
Tsku, Pnpla3, Me1, Entpd5, Rxrg, Otub2
